CRCGN011_HEPG2_24H:G05
Homo sapiens, Harmonizome dataset Carcinogenome Chemical Perturbation Carcinogenicity Signatures

triphenyl phosphate 2.49 um perturbation at 24 h in HEPG2 (Carcinogenome)

Set type: small molecule perturbation
Association: gene-small molecule perturbation associations by differential expression of gene following small molecule perturbation
Measurement: gene expression by L1000 assay

Increased expression (48):
- MYLK (myosin light chain kinase)
- CCL2 (C-C motif chemokine ligand 2)
- MAMLD1 (mastermind like domain containing 1)
- KLHL21 (kelch like family member 21)
- C2CD2 (C2 calcium dependent domain containing 2)
- AMDHD2 (amidohydrolase domain containing 2)
- CSK (C-terminal Src kinase)
- MSRA (methionine sulfoxide reductase A)
- NFIL3 (nuclear factor, interleukin 3 regulated)
- DYNLT3 (dynein light chain Tctex-type 3)
- MAP7 (microtubule associated protein 7)
- MEST (mesoderm specific transcript)
- ETS1 (ETS proto-oncogene 1, transcription factor)
- CYCS (cytochrome c, somatic)
- CASP2 (caspase 2)
- COQ8A (coenzyme Q8A)
- PMM2 (phosphomannomutase 2)
- FZD1 (frizzled class receptor 1)
- PLA2G4A (phospholipase A2 group IVA)
- AKT1 (AKT serine/threonine kinase 1)
- KDM5A (lysine demethylase 5A)
- UBE2A (ubiquitin conjugating enzyme E2 A)
- RRS1 (regulator of ribosome synthesis 1)
- EDN1 (endothelin 1)
- VGLL4 (vestigial like family member 4)
- MAPKAPK5 (MAPK activated protein kinase 5)
- ZNF589 (zinc finger protein 589)
- ADGRE5 (adhesion G protein-coupled receptor E5)
- CSPG4 (chondroitin sulfate proteoglycan 4)
- PRR15L (proline rich 15 like)
- TRDMT1 (tRNA aspartic acid methyltransferase 1)
- MMP2 (matrix metallopeptidase 2)
- RRP8 (ribosomal RNA processing 8)
- MSL1 (MSL complex subunit 1)
- RXYLT1 (ribitol xylosyltransferase 1)
- FADD (Fas associated via death domain)
- PDZRN3 (PDZ domain containing ring finger 3)
- NAT10 (N-acetyltransferase 10)
- KCTD5 (potassium channel tetramerization domain containing 5)
- LAD1 (ladinin 1)
- CARHSP1 (calcium regulated heat stable protein 1)
- TPD52L2 (TPD52 like 2)
- ARHGEF9 (Cdc42 guanine nucleotide exchange factor 9)
- EEF1E1 (eukaryotic translation elongation factor 1 epsilon 1)
- MYL2 (myosin light chain 2)
- MORC4 (MORC family CW-type zinc finger 4)
- EED (embryonic ectoderm development)
- DECR2 (2,4-dienoyl-CoA reductase 2)

Decreased expression (43):
- PCNA (proliferating cell nuclear antigen)
- NT5DC2 (5'-nucleotidase domain containing 2)
- ST6GALNAC2 (ST6 N-acetylgalactosaminide alpha-2,6-sialyltransferase 2)
- AKR7A2 (aldo-keto reductase family 7 member A2)
- ZMIZ1 (zinc finger MIZ-type containing 1)
- CCNB2 (cyclin B2)
- ITGB1BP1 (integrin subunit beta 1 binding protein 1)
- LAP3 (leucine aminopeptidase 3)
- YME1L1 (YME1 like 1 ATPase)
- PKIG (cAMP-dependent protein kinase inhibitor gamma)
- SLC35F2 (solute carrier family 35 member F2)
- GNAS (GNAS complex locus)
- GNA11 (G protein subunit alpha 11)
- PECR (peroxisomal trans-2-enoyl-CoA reductase)
- YTHDF1 (YTH N6-methyladenosine RNA binding protein F1)
- ADI1 (acireductone dioxygenase 1)
- PPP2R5E (protein phosphatase 2 regulatory subunit B'epsilon)
- SNX11 (sorting nexin 11)
- RFC2 (replication factor C subunit 2)
- DDX3Y (DEAD-box helicase 3 Y-linked)
- IFT46 (intraflagellar transport 46)
- TRMT5 (tRNA methyltransferase 5)
- CHIC2 (cysteine rich hydrophobic domain 2)
- STAMBP (STAM binding protein)
- NCK2 (NCK adaptor protein 2)
- GET1 (guided entry of tail-anchored proteins factor 1)
- UBAC1 (UBA domain containing 1)
- PRPF4 (pre-mRNA splicing tri-snRNP complex factor PRPF4)
- LINC02762 (long independently transcribed non-coding RNA 2762)
- CRLF1 (cytokine receptor like factor 1)
- SIX2 (SIX homeobox 2)
- KDM1A (lysine demethylase 1A)
- HNRNPA2B1 (heterogeneous nuclear ribonucleoprotein A2/B1)
- CHST7 (carbohydrate sulfotransferase 7)
- ZW10 (zw10 kinetochore protein)
- CD82 (CD82 molecule)
- CEP85 (centrosomal protein 85)
- AP5S1 (adaptor related protein complex 5 subunit sigma 1)
- ATXN2 (ataxin 2)
- LY86 (lymphocyte antigen 86)
- IFI44L (interferon induced protein 44 like)
- SLC29A3 (solute carrier family 29 member 3)
- TBXT (T-box transcription factor T)
